# ASCL5

Organism: Homo sapiens
Source: Harmonizome dataset LINCS L1000 CMAP CRISPR Knockout Consensus Signatures
Set type: gene perturbation
Association: gene-gene associations by differential expression of gene A following perturbation of gene B
Measurement: gene expression by L1000 assay

achaete-scute family bHLH transcription factor 5 (NCBI Entrez Gene Database, 647219)

Increased expression (250):
HS2ST1 S100A7 PLK1 HOPX METRN PTPRZ1 PDE4B MT1H MT1HL1 GPM6B GJA1 MT1X SRGN S100A8 MT1G HBB KRT1 MT2A MT1F LCP1 S100A9 CSRP3 MMP12 DNAJA3 CLEC2B
LAGE3 LY75 SAP30 BPHL SLC39A8 CSTA PLPBP CD59 NRN1 JCHAIN CARHSP1 SPARC DCXR CYTIP AK4 HOXB7 XPO7 SLC16A1 MT1E RPA3 HSDL2 WASHC4 TUBB2A MS4A1 PLS3
DAXX ID3 CSGALNACT1 S100B MRPL39 GUCY2C ECI2 FABP7 KLRB1 SLC4A1 CHN1 PRIM1 MRPS18B LTF NAT1 EDNRB PI3 LYPLA1 HSPA13 DIRAS3 LPAR6 NUP37 RPP40 UQCRC2 SELENOP
RLIG1 REEP5 FRZB DSG1 EVI2A ALDH5A1 GATM POU2AF1 PSMD10 DMAC2L TMEM45A SCRG1 GPR171 NTS MRPL42 C1orf115 GPM6A SERPINB9 FCGR3B SLC22A4 ATG5 PLP1 ADH5 HPF1 CPA3
MYBL1 PRPF4 CTSS TAF12 EGLN3 ASF1B ZNF395 POLE2 ASH2L BANK1 LORICRIN EAF2 SAMSN1 CXCL14 HSD11B2 CRABP1 CD53 KRT2 CDCA4 GEMIN2 NFATC3 NEBL DRC9 CYTL1 FERMT1
SKP1 LYVE1 CBR3 TMT1A RSL1D1 ITGB3BP CA2 LYZ APOBEC3A NUDT21 DHRS9 CAV1 ALOX5 MSX1 HEY1 SPINK5 NDP BDH2 DAZAP2 NETO2 GABRP GLO1 SELL JPT1 RNASET2
CHPT1 TCEA1 EAPP ARHGDIB SKIC8 PLIN2 CNR1 HILPDA ADK BAALC FCGBP VSNL1 MAGT1 UNG RCN2 COMMD10 MAT2B ARNT2 SSR1 ORC1 SLC35A5 CFI POT1 SDHD TMEM100
MOCS2 NDUFB5 SLC1A1 CCNE2 HERPUD1 CRADD CD96 CD52 IDH2 CBR4 IMPDH2 LGALS13 CAV2 THY1 PIGP IL2RG ATRAID CCNC KYAT3 EIF4EBP1 RNASEH2A GIMAP5 QRSL1 MARCO RMND1
NID1 SNX10 MAP2K6 MRPL17 BCHE GLIPR1 VNN2 CXADR GYPC CAMK2N1 ABCG2 MNAT1 KRT5 ACADM APOO AQP9 SH3BGRL C8orf33 TMEM50B TMX1 SMIM8 BIRC5 FEZ1 SDC1 TLR4
HPGD GRAMD1C AKIP1 TMEM106B FSCN1 LARS1 FPGT LTB SSBP2 SLC26A2 GPR65 F2RL1 NEDD9 KCNN4 A1CF TYRP1 ARHGAP15 NTRK2 PRKD3 NRGN HFE OIP5 RPA2 BACE2 RRAS2

Decreased expression (250):
FIS1, SPRED2, KRT19, MAP7, GNAS, HSPA1A, TGM2, MBL2, ASS1, CTSZ, DYNLL1, PLK2, SLC38A1, ASNS, RTN2, LGALS3BP, AKR1C2, TRRAP, PEG10, ELN, FHL1, PDE4DIP, GPX3, TSPYL5, THBS4,
KRT18, BEX4, MEIS1, PTP4A3, SLIT2, CUX1, SPON2, AZGP1, COL16A1, GSN, LY6E, TIMP3, CFB, LOXL1, CKM, RGS5, C3, TRIP6, FBN2, IL6, IGFBP6, NXN, TXLNA, TNNC1, SMURF1,
DUSP5, KMT5B, PTGIS, EIF4G3, TTN, ADO, SERPINF1, TIMP1, KLF4, EPB41L3, FBLN1, SOX11, BIK, SLC7A11, TRIO, MICAL1, HSPB8, CCDC88A, CDV3, PHACTR2, GOLGA8A, PILRB, AK1, SH3BP4, ADAMTS1,
SEMA3C, USP47, MXRA5, CCN3, TACC2, PTN, GNA11, FN1, MYOF, APOD, PFKM, MET, ANKRD11, AKR1C1, CRISP3, SLCO4A1, SPINT1, ANXA3, STAT6, CHIC2, ATP2A2, AMDHD2, DDAH1, CLGN, ASAP2,
GALNT14, YBX3, MYC, ARID1A, AREG, RHOD, MN1, SMAD7, SHTN1, STK26, SFRP4, AKAP9, CTSL, BAZ2B, H2BC12, PDGFRL, EIF4G1, MX1, CDC34, NEAT1, INPP5A, KLHL41, GRK2, AHR, BCAT2,
TPP2, G0S2, ACSL1, ZSCAN18, PERP, SKIC2, BTF3P11, CLSTN2, TRIM44, RPRD2, SPATA20, TXNRD1, OBSL1, NPTN, SPRY4, NBPF10, RBCK1, TBC1D16, TNNI2, MFAP5, CHGB, PTGS2, NEO1, ADCY1, CAMK2B,
NAV3, WASL, MGLL, SPRY2, CRY1, TLK2, TRIB2, UGCG, KIF1A, BASP1, DES, ME1, STC2, RERE, PXDN, FAM50A, LRP8, PALLD, ABCC10, TFPI2, ACTN2, PKD2, TLE2, PPP1R15A, ERBB3,
MYL2, TNNC2, UBE3B, PGGHG, EHBP1L1, SRRT, PLXDC1, DPT, COMP, NOTCH2NLA, ANKRD10, MSLN, MTMR1, CTPS1, DNM1L, TYMP, ZFAND5, RYR1, NEFH, IRS1, PTK2B, DMPK, AGAP1, LTBR, NFATC1,
GADD45A, ABCC4, HP, C1S, TPSAB1, GAS6, ACADVL, SNRNP70, SH3GLB2, LIMCH1, GOLGA2, FOSB, CILP, TTC39A, DGKD, TNNI1, SPEN, PTPRD, GRSF1, CLCN4, CBX6, NYNRIN, TRIP12, MCM2, LGR5,
COPG1, ABCB6, RABGAP1L, PLAAT3, ATP1B1, TIPARP, BIN1, REC8, TULP4, SUGP2, MYOM1, CCNL2, KIAA0232, WDR45, SH3TC1, RBFOX2, HPN, COL9A2, KIF5B, CDK2AP1, RORA, XIC, CUL9, AKAP8L, DNAJC2

Link: https://ncbi.nlm.nih.gov/gene/647219
